GSE95685 4 V 0 TCPOBOP MOUSE
Mus musculus, Enrichr library RummaGEO DrugPerturbations 2025

Study: GSE95685
Set type: genes differentially expressed after treatment with a drug or compound
Resource: https://rummageo.com/

Up-regulated or higher (10):
Ahr, Alas1, Cyb5a, Dtx4, Gadd45b, H2ac1, Nedd9, Pla2g12a, Timm8a1, Tsku
